Organism: Homo sapiens
Source: Harmonizome dataset NIBR DRUG-seq U2OS MoA Box Gene Expression Profiles
Set type: drug perturbation
Association: gene-drug perturbation associations by differential expression of gene following drug perturbation
Measurement: gene expression by RNA-seq

Increased expression (44):
RPL35 RPLP2 RPL18A FDFT1 C19orf33 BLVRB FAU RPS5 LGALS1 TNNI3 SOAT2 ERG28 S100A9 SCD S100A6 PHPT1 APOBEC3B MYL2 DHCR7 FDPS RPS15 ATP6V0B SH3D19 RPS9 RPS28
NDUFA11 UBA52 HDAC5 RPS11 LAMTOR4 SNRPD2 COX8A DPM3 GPX4 EIF3K FES RPL28 ARF6 LRRC8A IGFBP1 IFI27L2 PTP4A3 KRT17 MVD

Decreased expression (32):
- POTEF (POTE ankyrin domain family member F)
- DNAJC5 (DnaJ heat shock protein family (Hsp40) member C5)
- HSP90AB1 (heat shock protein 90 alpha family class B member 1)
- COQ8A (coenzyme Q8A)
- HSPA1A (heat shock protein family A (Hsp70) member 1A)
- PCBP1 (poly(rC) binding protein 1)
- GNPTAB (N-acetylglucosamine-1-phosphate transferase subunits alpha and beta)
- FJX1 (four-jointed box kinase 1)
- TRMU (tRNA mitochondrial 2-thiouridylase)
- HNRNPAB (heterogeneous nuclear ribonucleoprotein A/B)
- ELAVL1 (ELAV like RNA binding protein 1)
- ST3GAL2 (ST3 beta-galactoside alpha-2,3-sialyltransferase 2)
- HNRNPA2B1 (heterogeneous nuclear ribonucleoprotein A2/B1)
- MAT2A (methionine adenosyltransferase 2A)
- MED10 (mediator complex subunit 10)
- KPNB1 (karyopherin subunit beta 1)
- YARS2 (tyrosyl-tRNA synthetase 2)
- FASTK (Fas activated serine/threonine kinase)
- USP21 (ubiquitin specific peptidase 21)
- NDN (necdin, MAGE family member)
- SDR39U1 (short chain dehydrogenase/reductase family 39U member 1)
- DHRS2 (dehydrogenase/reductase 2)
- TJAP1 (tight junction associated protein 1)
- SF3B3 (splicing factor 3b subunit 3)
- FAM241A (family with sequence similarity 241 member A)
- TDP1 (tyrosyl-DNA phosphodiesterase 1)
- ALKBH1 (alkB homolog 1, histone H2A dioxygenase)
- ARF1 (ARF GTPase 1)
- EIF4G2 (eukaryotic translation initiation factor 4 gamma 2)
- SZT2 (SZT2 subunit of KICSTOR complex)
- EEF2 (eukaryotic translation elongation factor 2)
- ATXN2L (ataxin 2 like)

Gene set: AE-37-MC27_10uM
Dose=10uM, Tamoxifen, Selective Estrogen Receptor Modulator (SERM) targeting ESR1, ESR2, EBP (Novartis, 2733526)
Link: https://pubchem.ncbi.nlm.nih.gov/compound/2733526
